Gene set: Erlotinib_SW 1271
Species: Homo sapiens
Database: Harmonizome dataset Tahoe Therapeutics Tahoe 100M Perturbation Atlas
Description: Erlotinib perturbation in SW 1271 cell line (Tahoe Therapeutics)
Set type: drug perturbation
Association: gene-drug perturbation associations by differential expression of gene following drug perturbation
Measurement: gene expression by RNA-seq

Increased expression (100):
BZW1, TRIO, HJURP, BASP1, DNER, HILPDA, SGO2, KIF5B, RPS2, PNN, MIER1, ECT2, RAD51B, NKTR, ANKRD12, SEC24A, FTH1, TTC1, YME1L1, KIF4A, CXCL8, CKAP2, ZC3H15, RSRC2, NUP153,
RPS17, SKIC3, GBE1, GNAI3, TNRC6B, CENPF, SRRM1, SF3B1, SMC5, UBE2E2, TAF1D, ATF4, UBE2W, PHF3, UBXN4, DLGAP5, MLLT10, ELP2, AURKA, DTNA, DNAJC25, CCDC91, NDC80, CHD7, AHCTF1,
TAS2R14, MBNL1, APOLD1, SERINC1, ASTN2, SEC62, TTC19, NAV2, CBX1, FMN1, SNX9, CCT6A, TGFBR1, TOMM20, SCAPER, CENPE, CCNT2, SRGN, GOSR1, RSRC1, SLC16A1, SEPTIN2, SERP1, TNKS, EMSY,
CEP57, CEP170, BRD10, NR1D1, LRP1B, CRY1, ANKUB1, KIAA1328, SLMAP, DNM1L, SMC3, SLFN11, ZFR, PSMA6, CWC15, DZIP3, EIF5, MAPK1, ASPM, GFPT1, TMEM51, NCEH1, SEC63, RUFY2, ZDHHC20

Decreased expression (100):
GAPDH HSP90B1 UBC PKM LOC112694756 AHNAK VIM PABPC1 OSMR TMSB10 RBM39 PTMA PRKCA DSCAM NF1 CALU PHIP ENO1 FTL DDX5 ZMYND8 DST CTNNB1 EEF2 RPS13
ERO1A SETD5 CRIM1 NAMPT RPS3 NPM1 RPL23 FUS DDX17 IQGAP1 ANKRD28 SQSTM1 HNRNPC PJA2 YBX3 ABL2 ANXA2 RAB5A RPL37 MYH9 MBNL2 OXSR1 SUN1 TUT4 RPS27A
RPLP2 CSDE1 MKLN1 HNRNPK CD44 DYNC1H1 SPTAN1 LIMS1 SMYD3 RALY DDX46 AP2B1 EIF4A1 PRRC2B HIVEP2 PCBP2 PLOD2 ERC2 PNISR NAP1L1 TOP1 TPI1 ZNF292 KMT2A TUBB4B
GNAS IL6ST SPAG9 ASPH TBC1D8 EIF2S2 HSP90AA1 HOOK2 DENND4A NDRG1 ZSWIM6 TPT1 ERCC6L2 MCL1 SAMD4A NT5E TNIP1 MPRIP UBE2H NUP58 USP22 NFAT5 ATXN1 AGAP1 GLG1
